# 7d TMX

Organism: Rattus norvegicus
Source: Enrichr library TG GATES 2020
Set type: genes differentially expressed in rat or human cells and tissues after a compound
Resource: https://toxico.nibiohn.go.jp/english/

Genes (317):
Sdr42e1, Slfn3, Lrp5, C1S1, Top2a, ZFP750, Slc25a25, Slc26a1, Rtp4, Pla2g12a, Pmvk, Racgap1, Hmga2, Pabpc4, Dcph1, Dapk1, Ghrl, Tnfrsf9, Hsd17b2, Akirin1, Acot2, H2az1, Mdp1, Tra2a, Klk1c9,
Ccnd1, Ifi27l2a, Slc35e3, Cmc1, Cav2, Rarb, Tnfsf13, Enpp2, Gde1, Epcam, Hrh4, Cdkn3, Hdhd2, Cxcl9, Aurka, Scd, Fzr1, Cebpz, Slc28a2, Ethe1, Miox, Rb1cc1, Mmd2, Cpt1a, Epb41l5,
Gsta3, Edem1, Sult2a6, Cyp17a1, Cyp2t1, Ect2, Stard13, Gulo, Sgk1, Mx2, Fads2, Cyp3a18, Hmmr, Slc17a4, Acaca, Cks2, Rb1, GM4961, Aspa, Ephx1, Mme, Slc38a3, Inmt, Gas6, Galnt11,
Aspm, Nusap1, Lcn2, Dact2, Igfbp1, Gls2, Gpt2, Ifitm3, Mgst2, Flcn, Rasd1, Mylk, Usp18, Acsm2, Pctp, Rarres1, Lox, Thrsp, Gjb2, Aplnr, H2-q7-ps1, Ms4a6a, Ly6e, Insig1, Adgre5,
Atl2, Krt79, Mcm10, Hyls1, RT1-S3, Onecut1, Ccnb1, Nat8, Bhlhe40, Efr3a, Arrdc3, Eif2ak2, Slc43a1, Pitpnm2, Snx7, Dcn, Cryl1, Pcdh18, Bco1, Cdk1, Fabp5, Elovl5, Pepd, Caprin2, Ube2c,
Echdc3, LOC100910973, Arrdc2, Cep44, Raph1, Mafb, Pex11a, LOC501038, Fkbp4, Abhd2, Usf2, Icam1, Abcc3, Ltc4s, Acot4, Elapor1, Gpat4, Dlgap5, C11h21orf91, Msmo1, Nupr1, Sectm1b, Tom1l2, Adipor2, Psmb9,
Aldh1l2, Eprs1, Scarb1, Ugp2, Ak4, Slc30a7, Mapkapk2, Mecr, Gbp7, Glyatl2, Slc44a1, Hyal3, Asap2, Xiap, Snrk, Katnbl1, Net1, Ncald, Grtp1, Gpam, Hsdl2, Tacc3, Smoc1, Tdo2, Bub1,
S1pr2, Tmem41b, Ptprs, Cela1, Zfp90, Chka, Ahctf1, Psmb8, Adh4, Lyst, Rbp7, Hamp, Tpm4, Atp1a1, Bkgd, Ube2l6, Ugt2b1, Cdc20, Ptpn3, Gldc, Ccna2, Zdhhc2, Fgr, Sec31a, Olr59,
Fads1, Pld4, Slc9a6, Tp53inp2, Acss2, Id4, Pgpep1, Tut4, Apoa4, Tk1, Mpeg1, Atxn1l, Poglut3, RT1-CE16, Lgr4, Cyb561, S100g, Orm1, Kif23, Arsb, Apobec1, Pklr, Spon2, Pclaf, Abhd1,
Lgals3bp, Isg15, Eci1, B4galt1, Dglucy, Csrp1, Hmox1, Arhgap5, Spc24, Id1, Inhbc, Slc5a1, Ifit2, Herc6, Rrm1, Fbxo27, Slc3a1, Idi1, Aldh1a1, Abcg5, Aldh1b1, Inhbe, Mid1ip1, Tmem106b, Lgals2,
Stat5a, Ablim3, Cidea, Sri, Lrp6, Cyp3a9, Lgals9, Slc14a2, Arl6ip1, Alpl, Aifm2, Gck, Snap25, Kifc1, Tspyl4, C2cd2, Chrna6, Synpo, Bcar3, Rcan1, Pon1, Scn1b, Nectin3, Cyp3a23-3a1, Plin3,
Rcan2, Trmt9b, Il1rn, Crem, Pmepa1, Isyna1, Cyfip2, Prss32, Smc2, Mgat4b, Fasn, Cyp2f4, Pemt, Klf10, Acat2, Fcna, Hykk, Irf7, Vav2, Gdf15, C5h1orf210, Plin2, Dnajb9, Irf9, Upb1,
Lrp3, Ccnb2, Acsm5, Adgrg2, Fpgs, Cd14, Sulf2, Rt1-ec2, Ehhadh, Cyp26a1, Ifi44l, Nectin2, Slco1a4, Mknk2, Ttc9c, Serpina7, Fabp2
